Gene list: BE-48-TM93_1uM
Species: Homo sapiens
Database: Harmonizome dataset NIBR DRUG-seq U2OS MoA Box Gene Expression Profiles
Description: Dose=1uM, Seratrodast, Prostanoid TP Antagonists targeting TBXA2R (Novartis, 2449)
Link: https://pubchem.ncbi.nlm.nih.gov/compound/2449
Set type: drug perturbation
Association: gene-drug perturbation associations by differential expression of gene following drug perturbation
Measurement: gene expression by RNA-seq

Increased expression (17):
RPS14, MYL6, ATOX1, GSTP1, VAPA, RPS5, RPL18, RPS15, CCT7, RPLP2, COX8A, RPL37A, ROMO1, DRG2, NDUFA9, TIMP1, FAU

Decreased expression (4):
NFKBIA, WTAP, VDAC1, HIF1A
